Organism: Homo sapiens
Source: Harmonizome dataset LINCS L1000 CMAP Signatures of Differentially Expressed Genes for Small Molecules
Set type: small molecule perturbation
Association: gene-small molecule associations by differential expression of gene following small molecule perturbation
Measurement: gene expression by L1000 assay

Increased expression (18):
- ALOX5 (arachidonate 5-lipoxygenase)
- BTG2 (BTG anti-proliferation factor 2)
- CAV2 (caveolin 2)
- CCL4 (C-C motif chemokine ligand 4)
- CD200 (CD200 molecule)
- CLC (Charcot-Leyden crystal galectin)
- HPGD (15-hydroxyprostaglandin dehydrogenase)
- MAN1A1 (mannosidase alpha class 1A member 1)
- MKNK1 (MAPK interacting serine/threonine kinase 1)
- MXRA5 (matrix remodeling associated 5)
- P2RY14 (purinergic receptor P2Y14)
- PCLO (piccolo presynaptic cytomatrix protein)
- PDE4B (phosphodiesterase 4B)
- PLAT (plasminogen activator, tissue type)
- RGS5 (regulator of G protein signaling 5)
- RUBCNL (rubicon like autophagy enhancer)
- S100P (S100 calcium binding protein P)
- STX1A (syntaxin 1A)

Decreased expression (13):
- 1060P11.3
- LSS (lanosterol synthase)
- VCAN (versican)
- SLC27A2 (solute carrier family 27 member 2)
- ALCAM (activated leukocyte cell adhesion molecule)
- SELENOP (selenoprotein P)
- KLF6 (KLF transcription factor 6)
- DIO1 (iodothyronine deiodinase 1)
- ANGPT1 (angiopoietin 1)
- FPGS (folylpolyglutamate synthase)
- PDGFC (platelet derived growth factor C)
- RPS4Y1 (ribosomal protein S4 Y-linked 1)
- FOLR1 (folate receptor alpha)

Gene list: BRD-K43068349_-666_MCF7_6.0_h_10.0_um
